LJP006 SKBR3 3H-JW-7-24-1-10
Homo sapiens, Enrichr library LINCS L1000 Chem Pert

Set type: genes differentially expressed after treatment with a drug or compound
Resource: https://clue.io/

Up-regulated or higher (124):
ADAMTS1, AKAP8, ANKRD10, AREG, ATF3, BAG3, BCL3, BHLHE40, BIN1, BIRC3, BTG2, CCL20, CCNL1, CDKN1A, DDIT3, DDIT4, DENND2D, DLX2, DNAJB1, DUSP1, DUSP2, DUSP4, DUSP5, EGR1, EGR2,
EGR3, EMP1, ENC1, ENPP2, EREG, EVI2A, F2RL1, FNTA, FOSB, GADD45A, GADD45B, GDF15, GEM, GPRC5A, H2AC6, HAL, HMGCR, HMGCS1, HPCAL1, HRH1, HSPA1A, HSPA6, HSPH1, IER3, IER5,
IFRD1, IGF2BP3, IGFBP7, IKBKB, IL6, INSIG1, ISG20, JMJD6, JUNB, JUND, KHDC4, KLF2, KLF4, KLF6, LAMP5, LDLR, LOC388796, LPIN1, MAFB, MAFF, MAP3K8, MAP7, MT1E, MT1F, MT1X,
MT2A, MYC, MYRF, NEAT1, NEFL, NFKBIA, NPC1, NR4A1, NR4A2, NR4A3, NTRK2, OSBPL3, PDLIM5, PER1, PHLDA1, PHLDA2, PLK3, PMAIP1, PNMA2, PPP1R15A, RELB, RGS1, RHOB, RND3, RPL36,
RSRP1, SAT1, SCD5, SIK1, SLC1A3, SLC39A14, SNHG32, SOX9, STC1, STMN2, STX1A, SYT1, TAF1D, TICAM1, TIPARP, TNFAIP3, TNFRSF10B, TOMM34, TSC22D3, TSPAN8, TUFT1, VIM, ZC3H12A, ZFP36

Down-regulated or lower (58):
ADI1 ALCAM AP2B1 APP ASF1A BCAM BPIFA1 CA2 CAPRIN1 CD58 CDC20 CRLF1 CTSH CXCL12 CYP4B1 DLD DNM1L ERBB3 FKBP1A FOLR1 GPX3 GSTA1 H4C3 IGHD IGHM
IGKV1-5 IGKV3-20 IGKV4-1 IGL IGLJ3 IGLV2-23 JCHAIN KIF20A KRT13 KRT15 KRT19 KRT4 KRT5 LMNB1 MME MTCH2 MYBL1 MYH10 PHACTR2 PODXL PPP1R3C PRKAR2B SATB1 SCGB1A1 SERPINE2
SORBS2 SORL1 TACSTD2 TPM1 TPSB2 TSPAN12 TSPAN13 TSPYL5
